Organism: Homo sapiens
Source: CM4AI KOLF21J CRISPRi Gene Perturbation Atlas, Harmonizome

Up-regulated genes (212):
ABLIM2, ABRA, ACKR2, ACTN2, AIRE, ALDH3A1, ALG10B, ALKAL2, ANKRD34A, ANP32A, APOH, ARAP3, ARGFX, ART4, ASAH2, ASB16, ASIC4, ATOH8, AVPR1A, BCL2A1, BDKRB1, BEST3, BRAP, BSND, C13orf46,
C1QTNF1, C20orf204, C3orf62, CA6, CAMP, CAPN14, CAPS, CCL27, CCN3, CD1C, CD22, CD34, CD3E, CD79A, CDH17, CEP295, CHN1, CHPT1, CIMAP1B, CLEC17A, CLEC18A, CLRN2, CRYGA, CST1, CXCL13,
CYTH3, DAND5, DCST1, DEFA5, DHRS9, DMBX1, DMRTC1B, DNAJB13, DNAJB14, DNAJC22, DPEP2NB, DRG1, DUSP13B, EPGN, EPPIN, ERAP2, ETV3L, FABP9, FAM167A, FBXO40, FGF2, FGF3, FIBIN, FMR1NB, FOXP3,
GABRE, GALP, GALR2, GAS2L2, GDPD3, GJB1, GJB4, GLYATL1B, GNG8, GNLY, GOLGA8T, GPR150, GPR20, GPR4, GSC, H2BK1, H2BW2, HACD1, HAS1, HBZ, HK3, HLCS, HTR6, IFT140, IGLL1,
IHO1, IL1B, IL23R, IL40, IL5, INPP4A, IP6K3, KCNA1, KCNS2, KPNA4, KRT17, LINGO3, LMO4, LOC114841035, LRRC63, LUZP1, MAGEA10, MAJIN, MAP3K19, MEP1A, MERTK, MIA, MKRN2, MMP2, MS4A6A,
MUC6, MYL7, NCR3, NFIA, NHERF4, NHLRC4, NKPD1, NMUR2, NRG3, NRN1, OR4N2, OR52H1, OR56A5, OR56B2, OTUD6A, OXER1, P2RY2, PASD1, PAX6, PCDH11X, PCDHB6, PCDHGA4, PF4V1, PGA5, PHGR1,
PLA2G4E, PLCH2, PLET1, PNO1, PPBP, PPY, PRG4, RBP4, RGPD4, RIMS1, ROBO4, RSPH10B, SECISBP2, SERPINA12, SERPIND1, SIM2, SLC38A10, SLX1A, SMARCD2, SMIM23, SMPD1, SOWAHA, SPAG4, SPDYE9, SPINK1,
SST, SUPT16H, SYT15, TACSTD2, TAF7L, TAS1R2, TAS2R1, TBC1D21, TBX20, TDRD6, TEX12, TGM1, TGM4, TGM7, TMEM217, TMPRSS11A, TNFRSF4, TPBGL, TPSD1, TRADD, TRIM50, TRIM60, TUBA3D, TUBAL3, TUT7,
UNC13C, URM1, VPREB3, VSX2, VWA7, WDR44, WFDC1, WFDC10A, XKRX, YES1, ZFP57, ZNHIT6

Silenced gene: LRP1
